# BE-70-YH17_0.1uM

Organism: Homo sapiens
Source: Harmonizome dataset NIBR DRUG-seq U2OS MoA Box Gene Expression Profiles
Set type: drug perturbation
Association: gene-drug perturbation associations by differential expression of gene following drug perturbation
Measurement: gene expression by RNA-seq

Dose=0.1uM, LG 100268, Insulin Sensitizers;ABCA1 Expression Enhancers;Antiinflammatory Drugs;Retinoid RXR Agonists;Angiogenesis Inhibitors targeting RXRB, RXRG (Novartis, 3922)

Increased expression (4):
- SCD (stearoyl-CoA desaturase)
- SREBF1 (sterol regulatory element binding transcription factor 1)
- C11orf86 (chromosome 11 open reading frame 86)
- ABCG1 (ATP binding cassette subfamily G member 1)

Decreased expression (1):
CRYAB

Link: https://pubchem.ncbi.nlm.nih.gov/compound/3922
